Everolimus_KATO III
Homo sapiens, Harmonizome dataset Tahoe Therapeutics Tahoe 100M Perturbation Atlas

Everolimus perturbation in KATO III cell line (Tahoe Therapeutics)

Set type: drug perturbation
Association: gene-drug perturbation associations by differential expression of gene following drug perturbation
Measurement: gene expression by RNA-seq

Increased expression (100):
- HSP90AA1 (heat shock protein 90 alpha family class A member 1)
- CEACAM5 (CEA cell adhesion molecule 5)
- LMO7 (LIM domain 7)
- CTNNB1 (catenin beta 1)
- HYOU1 (hypoxia up-regulated 1)
- HSP90AB1 (heat shock protein 90 alpha family class B member 1)
- TMC5 (transmembrane channel like 5)
- SPTBN1 (spectrin beta, non-erythrocytic 1)
- ANXA1 (annexin A1)
- MBNL1 (muscleblind like splicing regulator 1)
- MBNL2 (muscleblind like splicing regulator 2)
- LCN2 (lipocalin 2)
- MAML2 (mastermind like transcriptional coactivator 2)
- ITGA6 (integrin subunit alpha 6)
- FNDC3B (fibronectin type III domain containing 3B)
- NFAT5 (nuclear factor of activated T cells 5)
- ASPH (aspartate beta-hydroxylase)
- PTPRK (protein tyrosine phosphatase receptor type K)
- ATXN1 (ataxin 1)
- IFI6 (interferon alpha inducible protein 6)
- APLP2 (amyloid beta precursor like protein 2)
- ENO1 (enolase 1)
- BAIAP2L1 (BAR/IMD domain containing adaptor protein 2 like 1)
- ATF5 (activating transcription factor 5)
- MYO1E (myosin IE)
- IFI27 (interferon alpha inducible protein 27)
- FRMD5 (FERM domain containing 5)
- ZSWIM6 (zinc finger SWIM-type containing 6)
- HKDC1 (hexokinase domain containing 1)
- RPS12 (ribosomal protein S12)
- GULP1 (GULP PTB domain containing engulfment adaptor 1)
- AKAP13 (A-kinase anchoring protein 13)
- PDIA3 (protein disulfide isomerase family A member 3)
- SEPTIN9 (septin 9)
- KLHL29 (kelch like family member 29)
- RNF213 (ring finger protein 213)
- ITGA2 (integrin subunit alpha 2)
- EHBP1 (EH domain binding protein 1)
- LOC102724023 (glutamine amidotransferase class 1 domain containing 3B)
- IMMP2L (inner mitochondrial membrane peptidase subunit 2)
- SLC2A1 (solute carrier family 2 member 1)
- SYNE2 (spectrin repeat containing nuclear envelope protein 2)
- AHR (aryl hydrocarbon receptor)
- PPP1R15A (protein phosphatase 1 regulatory subunit 15A)
- DOCK5 (dedicator of cytokinesis 5)
- ATP1B1 (ATPase Na+/K+ transporting subunit beta 1)
- FAM135A (family with sequence similarity 135 member A)
- CDK6 (cyclin dependent kinase 6)
- RPS7 (ribosomal protein S7)
- IL1RAP (interleukin 1 receptor accessory protein)
- FTH1 (ferritin heavy chain 1)
- GDA (guanine deaminase)
- PTPN12 (protein tyrosine phosphatase non-receptor type 12)
- SLTM (SAFB like transcription modulator)
- LPP (LIM domain containing preferred translocation partner in lipoma)
- BACE2 (beta-secretase 2)
- UBE2H (ubiquitin conjugating enzyme E2 H)
- PCSK5 (proprotein convertase subtilisin/kexin type 5)
- EFNA5 (ephrin A5)
- ARHGAP29 (Rho GTPase activating protein 29)
- CMIP (c-Maf inducing protein)
- EEPD1 (endonuclease/exonuclease/phosphatase family domain containing 1)
- ATP11A (ATPase phospholipid transporting 11A)
- RASEF (RAS and EF-hand domain containing)
- VMP1 (vacuole membrane protein 1)
- NCEH1 (neutral cholesterol ester hydrolase 1)
- PKM (pyruvate kinase M1/2)
- SET (SET nuclear proto-oncogene)
- ALCAM (activated leukocyte cell adhesion molecule)
- INTS6 (integrator complex subunit 6)
- RPS3 (ribosomal protein S3)
- HSPA8 (heat shock protein family A (Hsp70) member 8)
- IGF2BP2 (insulin like growth factor 2 mRNA binding protein 2)
- NEDD4L (NEDD4 like E3 ubiquitin protein ligase)
- SLCO1B3 (solute carrier organic anion transporter family member 1B3)
- LURAP1L (leucine rich adaptor protein 1 like)
- PRAG1 (PEAK1 related, kinase-activating pseudokinase 1)
- YAP1 (Yes1 associated transcriptional regulator)
- AKAP9 (A-kinase anchoring protein 9)
- VEGFA (vascular endothelial growth factor A)
- RUNX1 (RUNX family transcription factor 1)
- PDLIM5 (PDZ and LIM domain 5)
- ERRFI1 (ERBB receptor feedback inhibitor 1)
- CATSPERB (catsper channel auxiliary subunit beta)
- YWHAZ (tyrosine 3-monooxygenase/tryptophan 5-monooxygenase activation protein zeta)
- CDK13 (cyclin dependent kinase 13)
- AREG (amphiregulin)
- MYADM (myeloid associated differentiation marker)
- ASAP2 (ArfGAP with SH3 domain, ankyrin repeat and PH domain 2)
- EZR (ezrin)
- WWOX (WW domain containing oxidoreductase)
- CUX1 (cut like homeobox 1)
- DSPP (dentin sialophosphoprotein)
- EIF2AK2 (eukaryotic translation initiation factor 2 alpha kinase 2)
- ANXA3 (annexin A3)
- ANP32B (acidic nuclear phosphoprotein 32 family member B)
- POF1B (POF1B actin binding protein)
- TMTC2 (transmembrane O-mannosyltransferase targeting cadherins 2)
- AGR3 (anterior gradient 3, protein disulphide isomerase family member)
- SIK3 (SIK family kinase 3)

Decreased expression (100):
GAPDH NPSR1 FGFR2 EIF1 RPL35A HSPA5 H1-0 AGR2 ACTG1 HSD17B12 SCD S100A10 KRT8 AHNAK PPDPF TMSB10 PPIB RPS6 INSIG1 ANLN PABPC1 CEACAM6 CANX ACSS2 LOC112694756
RBM39 TPT1 UBC SREBF2 RPL34 PDIA4 S100A6 PTMA PRSS3 RPS19 HMGA1 DEK POTEF FDFT1 RPS21 KRT7 NDRG1 GPX2 RPS11 ACACA RRBP1 ASNS WDR45B RBCK1 RPL8
PGK1 SAMD12 TM4SF1 TAX1BP1 CHCHD2 RPL11 FASN RPLP1 CLDN7 LYZ KDM3A ACTN4 RPL23 LMAN1 CD2AP MDK HMGCS1 TMPRSS4 IRF1 EMP1 MAP1LC3B ACSL3 TRIM31 ATP5F1B P4HB
ARF1 ACSL1 HLA-C CEP95 ARFGEF2 RPS29 KRT18 RAB1A TMSB4X TMBIM1 RPL32 FDPS CEMIP MYL12B NCOR1 ACSL4 RPS23 IER3 IDI1 PRRC2B KRT17 WASF2 SELENOK TSPAN3 ARPC2
